Organism: Rattus norvegicus
Source: Enrichr library TG GATES 2020
Set type: genes differentially expressed in rat or human cells and tissues after a compound
Resource: https://toxico.nibiohn.go.jp/english/

Genes (21):
- Ccnd2 (cyclin D2)
- Creg1 (cellular repressor of E1A-stimulated genes 1)
- Edem1 (ER degradation enhancing alpha-mannosidase like protein 1)
- Golt1a (golgi transport 1A)
- Gpm6a (glycoprotein m6a)
- H2AW
- Hacl1 (2-hydroxyacyl-CoA lyase 1)
- Hps1 (HPS1, biogenesis of lysosomal organelles complex 3 subunit 1)
- Ildr2 (immunoglobulin-like domain containing receptor 2)
- Ipo11 (importin 11)
- Jchain (joining chain of multimeric IgA and IgM)
- LOC102546992 (uncharacterized LOC102546992)
- Lpin1 (lipin 1)
- P2rx7 (purinergic receptor P2X 7)
- Pdk4 (pyruvate dehydrogenase kinase 4)
- Rell1 (RELT-like 1)
- Rnf6 (ring finger protein 6)
- Sectm1b (secreted and transmembrane 1B)
- St6galnac3 (ST6 N-acetylgalactosaminide alpha-2,6-sialyltransferase 3)
- Tsku (tsukushi, small leucine rich proteoglycan)
- Zfp189 (zinc finger protein 189)

Gene list: 28d IM
